Gene set: cyclophosphamide mus musculus gpl13209 gds4005 chdir
Species: Mus musculus
Database: Enrichr library Drug Perturbations from GEO 2014
Study: GDS4005
Set type: genes differentially expressed after treatment with a drug or compound
Resource: http://www.ncbi.nlm.nih.gov/geo/

Up-regulated or higher (51):
015E17 022B17 Alas2 Ank1 Anxa4 Bex4 Btnl10 Cdc20 Cenpk Cks2 Ctse Dek Depdc1a Dpf1 Dut Ermap Esco2 Fam241a Fech Gypa Ppox Hmbs Hmgb3 Icam4 Kel
Klk1b5 Mxd3 Myf6 Nuf2 Nusap1 Pla2g12a Prc1 Prdx2 RIKENG17 RIKENK21 RIKENL10 Rrm2 S100a9 Sec61g Sgo1 Snrnp25 Speer1h Syt9 Tpx2 Tspo2 Tubb4b Tyms Ube2l6 Ubl4b Vav2
Ybx3

Down-regulated or lower (98):
- RIKENA13
- Shisa5 (shisa family member 5)
- 031F14
- Fyb1 (FYN binding protein 1)
- RIKENE07
- 020D14
- Gm5331 (predicted gene 5331)
- Appl2 (adaptor protein, phosphotyrosine interaction, PH domain and leucine zipper containing 2)
- Cd164 (CD164 antigen)
- Pla2g7 (phospholipase A2, group VII (platelet-activating factor acetylhydrolase, plasma))
- Slc16a9 (solute carrier family 16 (monocarboxylic acid transporters), member 9)
- Abcc3 (ATP-binding cassette, sub-family C member 3)
- Tulp4 (TUB like protein 4)
- 003K24_HEMOCHROMATOSIS
- Ppbp (pro-platelet basic protein)
- Nfam1 (Nfat activating molecule with ITAM motif 1)
- Il1b (interleukin 1 beta)
- RIKENN12
- Rab31 (RAB31, member RAS oncogene family)
- Wdr1 (WD repeat domain 1)
- Lrg1 (leucine-rich alpha-2-glycoprotein 1)
- Qki (quaking, KH domain containing RNA binding)
- RIKENL16
- Dgat2 (diacylglycerol O-acyltransferase 2)
- Gpc1 (glypican 1)
- Pdcd4 (programmed cell death 4)
- Dcn (decorin)
- Atp1b1 (ATPase, Na+/K+ transporting, beta 1 polypeptide)
- Egln2 (egl-9 family hypoxia-inducible factor 2)
- Rab2b (RAB2B, member RAS oncogene family)
- Tnfsf13b (tumor necrosis factor (ligand) superfamily, member 13b)
- Soat1 (sterol O-acyltransferase 1)
- Mpeg1 (macrophage expressed gene 1)
- 018D24_CDNA SEQUENCE AF180471
- Abhd4 (abhydrolase domain containing 4)
- Gpr65 (G-protein coupled receptor 65)
- Ddit4 (DNA-damage-inducible transcript 4)
- Abca1 (ATP-binding cassette, sub-family A member 1)
- Psap (prosaposin)
- Rasa4 (RAS p21 protein activator 4)
- 001N03_INTEGRIN BETA 2 (CD18)
- Il2rg (interleukin 2 receptor, gamma chain)
- Ly96 (lymphocyte antigen 96)
- Anxa5 (annexin A5)
- Hpcal1 (hippocalcin-like 1)
- F2rl2 (coagulation factor II thrombin receptor like 2)
- Cdkn1a (cyclin dependent kinase inhibitor 1A)
- Plek (pleckstrin)
- Flna (filamin, alpha)
- Hcls1 (hematopoietic cell specific Lyn substrate 1)
- Gbp2b (guanylate binding protein 2b)
- Slc7a7 (solute carrier family 7 (cationic amino acid transporter, y+ system), member 7)
- Slfn4 (schlafen 4)
- Impact (impact, RWD domain protein)
- Pdha2 (pyruvate dehydrogenase E1 alpha 2)
- Smarca2 (SWI/SNF related BAF chromatin remodeling complex subunit ATPase 2)
- Abcg3 (ATP binding cassette subfamily G member 3)
- RIKENJ04
- Siglec1 (sialic acid binding Ig-like lectin 1, sialoadhesin)
- Ahr (aryl-hydrocarbon receptor)
- Mgst1 (microsomal glutathione S-transferase 1)
- Ech1 (enoyl coenzyme A hydratase 1, peroxisomal)
- Zyx (zyxin)
- H2-T22 (histocompatibility 2, T region locus 22)
- App (amyloid beta precursor protein)
- Cxcl10 (C-X-C motif chemokine ligand 10)
- 030E06
- Ebi3 (Epstein-Barr virus induced gene 3)
- Slc40a1 (solute carrier family 40 (iron-regulated transporter), member 1)
- Ethe1 (ethylmalonic encephalopathy 1)
- Adgre5 (adhesion G protein-coupled receptor E5)
- Slc37a2 (solute carrier family 37 (glycerol-3-phosphate transporter), member 2)
- Snx4 (sorting nexin 4)
- Tnip2 (TNFAIP3 interacting protein 2)
- Nfkbia (nuclear factor of kappa light polypeptide gene enhancer in B cells inhibitor, alpha)
- RIKENK05
- Mfge8 (milk fat globule EGF and factor V/VIII domain containing)
- Tmem176a (transmembrane protein 176A)
- RIKENA11
- Cp (ceruloplasmin)
- Ccl21b (C-C motif chemokine ligand 21B (leucine))
- Rbm5 (RNA binding motif protein 5)
- Atg10 (autophagy related 10)
- Frmd4b (FERM domain containing 4B)
- 007I19_DYSTROGLYCAN 1
- Dennd2d (DENN domain containing 2D)
- Calcrl (calcitonin receptor-like)
- Rab32 (RAB32, member RAS oncogene family)
- Pilrb1 (paired immunoglobin-like type 2 receptor beta 1)
- Txnip (thioredoxin interacting protein)
- RIKENA12
- Itm2b (integral membrane protein 2B)
- Jdp2 (Jun dimerization protein 2)
- P2ry14 (purinergic receptor P2Y, G-protein coupled, 14)
- 023M20
- RIKENF10
- Tpp1 (tripeptidyl peptidase I)
- Clu (clusterin)
